Organism: Homo sapiens
Source: Harmonizome dataset DeepCoverMOA Drug Mechanisms of Action
Set type: drug perturbation
Association: gene-small molecule associations by differential expression of gene following small molecule perturbation
Measurement: protein expression by mass spectrometry

High expression (99):
FN1, KMT2B, F13A1, PREX1, PYGM, MYH2, CTNND2, COPZ1, TPST2, TNFRSF1A, SERF2, RCBTB1, HEMK2, MYL6, ABTB3, ECHDC3, ARID5B, RCAN3, PARP3, PMS1, METTL26, CALM2, DST, COMMD8, PRKX,
STARD4, IFT22, TIGD5, FGFR1, GINS4, SPC24, BRK1, RILPL2, CCDC170, CCND3, PRR3, ZNF552, NFU1, LGALSL, PTMA, SYAP1, ZNF799, SLC26A2, UCHL5, MARK2, MYLK, UBE2A, RABEP2, ZNF76, CLTA,
GRID1, FAM171A2, MIEN1, EIF3K, GPRC5B, PAFAH1B2, SKP1, TNFAIP1, AKNA, DIXDC1, SLC10A4, HNRNPU, RPS15, RPLP1, NUTF2, PGRMC1, FBXO44, UQCRH, CSTF2, CCSER2, FDX1, MARK4, FBXL3, CHCHD4, ELOB,
LSM3, HGH1, COMMD3, NAXE, DNAH9, SGTA, TTN, PDE4DIP, AAGAB, UBE2W, HYCC2, ZBTB49, ZNF200, SP100, ISCA2, MLLT3, RPL26, CDC7, UBQLN1, RARG, UBE2E2, UBE2L6, ZC3H14, ALKBH7

Low expression (98):
LMOD1, PCBD1, KLHL29, ADCY10, KIAA1210, ENPP1, PAH, PIP, NRBF2, TTLL4, TFDP2, SLC67A1, SGSH, TCEA2, C4BPA, DAP, SERINC5, TIMM22, MRC2, CD58, NRP1, WWOX, TM7SF3, PRG4, OASL,
CDIN1, KIAA0825, NIPSNAP3A, TMEM59, ACE, ZNF12, ELOVL6, PPIE, IGFBP5, SDR16C5, FAM8A1, PPP1R15A, EVA1C, CHRD, SERPINE1, NRBP2, PLPP3, ZG16B, TOR2A, ZXDB, SLC25A44, SHFL, FAM171B, SS18L1, GMEB2,
NCKAP5L, TSSC4, APOE, MT-ND5, PABIR1, ITGB1, ACVR2A, TLE1, FBXO41, BRWD3, MEGF8, NPHP1, MCTP2, LTN1, ENO1, ARG2, CD55, CPA4, KLF4, ADIRF, MAX, SEMA3C, SNRPC, DNAJC30, PRRG1,
NDRG1, MT1X, PPP1R11, DHRSX, NEMP1, DYNLT3, SLC25A38, CDC26, RNF111, JUN, EML3, COL14A1, ITM2C, LPIN1, ARHGEF35, GLT8D2, PCGF3, KLHL25, DCLRE1B, ZNF189, TPM1, COX11, CEP104

Gene list: L-Mimosine
Link: https://pubchem.ncbi.nlm.nih.gov/compound/440473
